CRCGN016_MCF10A.TP53.M_24H:A24
Homo sapiens, Harmonizome dataset Carcinogenome Chemical Perturbation Carcinogenicity Signatures

melphalan 10.88 um perturbation at 24 h in MCF10A.TP53.M (Carcinogenome)

Set type: small molecule perturbation
Association: gene-small molecule perturbation associations by differential expression of gene following small molecule perturbation
Measurement: gene expression by L1000 assay

Increased expression (33):
CNRIP1, AGR2, TCEA2, MAP7, STXBP1, INPP1, SYNE2, ZNF586, TSEN2, HSPB1, GFOD1, ST3GAL5, PTGS2, INPP4B, SATB1, MINDY1, ABHD4, DNAJB1, TSPAN1, ID2, ICAM3, S100A4, STAP2, MPHOSPH8, ST6GALNAC2,
PYGL, NDUFS1, TCFL5, CAVIN2, DHRS2, IFITM1, DDB1, TICAM1

Decreased expression (32):
- ITGAE (integrin subunit alpha E)
- PSRC1 (proline and serine rich coiled-coil 1)
- CDC20 (cell division cycle 20)
- UBE2C (ubiquitin conjugating enzyme E2 C)
- PLK1 (polo like kinase 1)
- HMG20B (high mobility group 20B)
- CCNB2 (cyclin B2)
- HSPA8 (heat shock protein family A (Hsp70) member 8)
- KRT14 (keratin 14)
- PARP2 (poly(ADP-ribose) polymerase 2)
- BAG3 (BAG cochaperone 3)
- KIF20A (kinesin family member 20A)
- PRPF4 (pre-mRNA splicing tri-snRNP complex factor PRPF4)
- MTFR1 (mitochondrial fission regulator 1)
- CCNB1 (cyclin B1)
- VDAC1 (voltage dependent anion channel 1)
- P2RX5 (purinergic receptor P2X 5)
- NLRP4 (NLR family pyrin domain containing 4)
- TOP2A (DNA topoisomerase II alpha)
- COTL1 (coactosin like F-actin binding protein 1)
- DEPDC1 (DEP domain containing 1)
- THAP11 (THAP domain containing 11)
- PTPN3 (protein tyrosine phosphatase non-receptor type 3)
- NCAPD2 (non-SMC condensin I complex subunit D2)
- IGF2BP2 (insulin like growth factor 2 mRNA binding protein 2)
- NOSIP (nitric oxide synthase interacting protein)
- AURKB (aurora kinase B)
- ZNF385D (zinc finger protein 385D)
- CCNA1 (cyclin A1)
- HSPA1A (heat shock protein family A (Hsp70) member 1A)
- LBR (lamin B receptor)
- PTH2R (parathyroid hormone 2 receptor)
